L-165041
Homo sapiens, Enrichr library Proteomics Drug Atlas 2023

Set type: proteins whose abundance changes after treatment with a compound
Resource: https://www.nature.com/articles/s41587-022-01539-0

Up-regulated or higher (147):
FBXO31, PES1, ZNF136, NOS3, GREB1L, DUOX1, PUM1, SOCS2, ZNF2, FAM171A1, PITX1, ACOT11, ETFDH, ULBP1, MYBL2, TAF4B, DCLRE1C, HERPUD1, ZNF669, LPCAT3, ECH1, TMCO6, RPL36AL, KMT2C, CHKA,
PIK3C2B, SLC25A20, NECTIN2, KIAA0586, B4GALNT1, ADGRE2, WDFY2, TUBD1, TAF11, CHAC1, SLC3A2, ABCC10, ZUP1, YBX3, SIMC1, BORCS5, NUDT6, EMC10, CCDC82, SEMA7A, MTPN, CDCA7, PMS1, WSB2, CNTLN,
MAPDA, KIF1B, SH3RF1, BAIAP2, VMA21, SIPA1L2, ZNF557, ID1, EED, SNX10, LYST, WWC1, VDR, TICAM1, KRIT1, AMMECR1L, MYBPC1, KLF10, KLF4, ZNF200, AP4S1, PRELID3B, PLPP6, GON7, ATP6V1F,
ARHGAP11A, HSPH1, RHOBTB3, ENTR1, ACAA2, BCL6, RPL26, CRIM1, RHOQ, CPA4, IFRD1, CCDC88A, CLASRP, MYH15, PRR3, ABCF1, JAG2, POLH, RITA1, PET100, PLIN2, PPARGC1B, FDFT1, FAN1, ZMAT5,
CHST3, VSIG10, AUNIP, PPARD, NAV3, ATMIN, SYTL3, IGF1R, CDR2, PUM2, CHTOP, ANGPTL4, PIM3, CAT, FANCL, PPTC7, RAP2C, ZNF724, BAG4, ARL6IP6, TOX2, PROSER3, TINAGL1, CPT1A, TRIM16,
NECTIN3, PACRGL, FEM1C, RSL24D1, RASGRP2, PLEKHG1, PRELID1, CCDC57, ZNF511, ZNF888, XRCC2, SLC19A2, KLF13, FTSJ1, IL17RB, ZNF12, N4BP2, ZNF692, ZNF436, DOLPP1, NTN1, ODC1

Down-regulated or lower (146):
SAXO6, PLA2G6, TTC39A, ITGB1, QPCTL, LAMA3, PIK3CD, FGFBP1, PLEKHA3, KDM5B, DNAH1, SLC67A1, SLC25A29, FAM117A, TTLL7, SET, RNF181, SIDT2, LIPA, GNB1, PHKG2, LMBRD1, TOMM40L, SOD1, DHRS2,
GLRX, PRDM4, ALG6, NCKAP5L, AP1S2, SAMD12, ANTXR2, DAP, RCAN1, HSPA1L, IRF9, PLK2, STK16, TPM4, CIB1, CMTM4, TSPYL2, GLMP, MYO1G, FBXL2, HECW1, KHK, B2M, DCHS1, TNNC2,
QTMAN, MAT2B, ZNF711, TGFB1I1, RCAN3, RAB27B, TMEM263, TNNI3K, SLC16A6, CPOX, PALB2, DYNLT3, PLEKHF2, DNAJC30, SEMA3F, SORT1, TST, XBP1, SARDH, MISP3, KAT6B, TMEM179B, ARHGEF4, LDHD, TSPAN31,
HDAC8, NEBL, OSBPL10, TMEM63A, SGSM1, NTAN1, PTMS, AGFG2, GMPR, AFG1L, ARMC7, CYB5A, MIMS2, CD40, NDUFB5, ALDH1A1, ATP5PF, MCF2L, KANK3, NOVA1, CPE, TPM1, TCF7L2, JRKL, SLC25A46,
BICRA, EPN3, DHRS13, PRKCH, DUS4L, RNF185, ABAT, NDRG1, ALS2CL, RNF8, PSMC1, GALT, IFIT1, TMEM222, ABLIM2, PTPRU, GRID1, FNTB, NR4A2, SCNN1A, MIS12, ERBB4, AXIN2, CTDNEP1, ADGRF1,
EPDR1, ERCC8, MPZL2, PPP1R15A, TMCO4, HECA, PLOD2, CBX7, CDK18, WHR1, LYPLA2, ENO1, SVBP, AASS, GALNT13, ARG2, DLG1, NR1H2, GXYLT1, IGFBP3, LRIG2
